Gene list: BRD-K97410356
Species: Homo sapiens
Database: Harmonizome dataset LINCS L1000 CMAP Chemical Perturbation Consensus Signatures
Set type: small molecule perturbation
Association: gene-small molecule associations by differential expression of gene following small molecule perturbation
Measurement: gene expression by L1000 assay

Increased expression (354):
PJA1, LAMA3, TBXA2R, C3orf52, AIPL1, TPH1, UTS2, INSL5, PKD1L1-AS1, DHRS7B, METTL2B, JUN, CLDN8, PSPH, FLAD1, SHB, NPY2R, DPM3, MAP2K5, OR2B2, PNLIPRP2, ZNF639, VSIG10, NDUFAF5, SLC30A10,
MCF2L2, NXPE3, SLC18A1, MS4A12, AQP8, FLT3, MMP28, OMD, ZNF132, CERS6, IL26, WDR76, MAPK13, SOX15, GP5, CA4, CELA2B, CST3, TLK2, KRT37, ASPSCR1, CELA2A, ZNF493, ANKRD1, GATC,
BDKRB1, CBFA2T3, CCNJL, EIF5A2, CDH9, GFER, GKN1, SEC61A2, STON1, PLSCR2, CPB1, GPR85, MAGEB3, FAM204A, ADAM3A, CD177, C12orf43, ZNF362, VPS50, TMC7, TRH, SOCS7, PLA2G1B, PKDREJ, GNAI1,
GAN, USB1, MRPL52, CYLC2, TIPIN, MANF, CYP17A1, AP4S1, SLC2A1, USP46, KNL1, MTAP, DAD1, ADGRF1, PLCXD1, ZCCHC4, ZNF157, TAF13, BEND5, GATB, SYCP1, STEEP1, THNSL1, PPP3CC, GPS1,
ZNF410, P2RY14, OR7E24, GRWD1, RAD51B, ARL14, ANKRD7, PLAAT2, CYSLTR1, COMMD4, SYTL2, AP5S1, SPINK1, CENPX, R3HCC1, MRPS11, RNF128, PGK2, STAP2, STXBP2, ELP5, ABHD5, HBS1L, CDH22, LSM2,
FAM174C, PDCL, RFC5, MRPL46, ERGIC3, DSG1, TPSAB1, ROR2, TSKS, POLR3B, ANO10, EFNB1, ADH1B, PRSS1, DCAF17, ABCA11P, SPINT3, GCG, EXOSC1, ZNF236, MSH4, HUS1, ABHD14A, ITPKA, MED18,
PYY, TAS2R4, GPALPP1, CINP, MATN3, FAM186A, PNPLA4, KLHL28, EPCAM, PROC, C1orf56, ZSCAN5A, ATOX1, CDC42EP3, CRIP1, ZNF484, TMEM208, ZNF79, CGRRF1, WASHC3, DCXR, GNL3L, CCDC121, CTAGE1, HUNK,
EIF5, DHFRP3, RBMXL2, C10orf88, SPIB, C1orf50, PLA2G10, RABEPK, SMIM2, LSM4, MMP13, GEMIN6, MORC1, KITLG, ABHD18, INTS3, CT62, ATRAID, TSPAN2, IMPG1, METTL8, KPNA1, NRXN1, TRMT61A, TMEM115,
IFNAR2, NEDD8, STOML1, HCRTR2, GCNT4, BMP2, CENPQ, KCNK10, ZNF506, CIAPIN1, SLCO4C1, TDRD1, DKK1, GPR176, SLC25A12, GOLT1B, ZNF189, CYP7B1, DYNC2LI1, DECR1, MTERF3, LOC100130331, TACO1, IL18, PAFAH1B2,
MAP1LC3C, DDO, LRRC17, SHCBP1L, PPY, OGFOD3, NAT1, HERC3, ACTR8, CHRNB4, CAPN9, SLC6A11, NABP1, C11orf21, GLT8D2, TEX11, LY6G6C, CDY1, PNMT, GMEB1, RAG1, CRYGB, TAS2R16, WDR25, MRGBP,
ZBTB3, TPMT, ATP6V0A2, HESX1, SLC26A3, PEX12, NR2F6, ERO1B, EXOG, TP53TG1, CRACDL, P2RX1, CC2D2B, CFAP70, YOD1, PCDH8, FGF12, OR1F2P, SRR, LRRC40, AKAP4, OR2J3, PLEKHA2, GNRHR, MBD5,
ATG101, CSN2, CASS4, SLC25A31, SPRYD7, TARBP2, CHMP6, DENND2D, OASL, NEURL1, SLC35D2, PIH1D1, WDR43, SLC61A1, AKIRIN1, OR3A2, DSC2, STRADA, TEX264, SOCS5, ATF1, MBNL3, LRRC42, ERCC8, B3GALT1,
CPA1, EIF2B2, SPINT1, PDCD2, HERC4, TRAPPC13, DNAH17, LRP2, SLC35F5, FRK, SUGCT, CCDC144A, KDM4D, SMAGP, FBXO22, RNF125, FXN, PKNOX1, SCGB1D1, PRELID3A, SLC15A2, OR2F2, PLLP, CCT4, PARD6A,
TUBGCP4, PRSS3, HSD17B2, ZG16, TRMT9B, MYO7B, CNTN6, IPPK, ETV3, PNLIP, EVA1B, ICAM2, KLK1, CCL2, RAD52, BPNT1, TMEM165, SUV39H2, GJB5, SLC39A14, CAVIN3, FBXO2, UCN, PDGFD, ANXA9,
COX6A1, ZKSCAN7, RETN, SSR4

Decreased expression (261):
CENPF SDCBP TPX2 HSP90B2P TPR UBL3 ERBB3 IK ITGB5 KATNIP DCT STK25 DST DNAH6 NINL AKAP9 CCR1 TPD52 EPB41L2 PEX1 NAGA SUN1 RPGR SSB NSUN5
BMX DOCK9 RANBP2 TPPP3 PAQR6 CENPE MYO6 PLCB4 CBR1 ASPM KIDINS220 PRDM13 RUNX3 POMT1 NSUN5P1 PASK DNAH9 SOX10 NTS SF3B1 CTAG2 CFAP45 ATAT1 UBXN4 PMEL
SENP6 CEP250 KRT81 CD2AP API5 ANKZF1 CLEC4M ZNF451 FNBP4 GRAP2 IGFBP5 NLRP2 CKAP5 BTAF1 CD3D NFE2L3 PRP4K CEP55 DNAI1 MAP3K4 SLC7A7 IMMT ITPK1 SDC3 CD4
KDM3B IFT88 PICALM CAPN10 PLXND1 PCDH17 BCLAF1 FAM184A SRGN TEKT2 EFHD1 ZNF672 TTC3 TMEM231 COBL EIF4G1 PNISR SLC29A2 SOX13 GLYR1 APOE RAB6A ANKMY1 CD247 DENND1C
ENO3 DYNC2H1 PLA1A SUPT20H TROAP CREB1 ZNF638 SEPTIN2 ZAP70 GLO1 FSTL1 AMBRA1 PDE3B FNBP1 SEC62 MBNL1 KAZN CTSL CNOT6 PPME1 EIF4H ZBED4 C22orf46P CYP2D7 TTLL1
MAP1B HMGB1 TTN CDC50A ACSL3 SEMA3A MPDZ PHF3 PPIG SH2D1A RAD54L2 CCT8 KANK2 CFAP74 NONO PIGB DSG2 LUZP4 WASF3 SFRP1 ZC3H7A TNFSF10 NEK2 ABTB2 APBA2
LPP ERCC6L FMR1 U2SURP HERC1 GLI3 DOCK1 TENM1 RO60 OSBPL9 KIF11 ADGRG6 MS4A6A CD46 FAF1 COTL1 CCNL2 ZNF532 DOCK10 NXF2 PIK3C2A GIGYF2 TYW1 PI4KA BUB1
LRTM1 AKAP11 CHERP ZBBX PPFIBP2 PCDHA3 MCM2 HJURP TNPO3 TECTA BASP1 ANK3 CTNNA1 CLDN4 CD1A CPNE7 CAMK2B TKTL1 SMC4 GIMAP4 SGSM3 EPHB3 ADARB1 CBS NOD1
PLCG1 CYB5R3 GPSM3 GRAMD1B ADAM20 PIP4K2B DDX50 NBR1 ZNF106 SHTN1 CACNG4 TBC1D4 ARHGEF12 PKD1P1 ABCG1 FAM149A TCERG1 RAD21 ZDHHC11 SREK1 GOLGA2P5 ICAM3 INPPL1 BTN3A2 LRBA
LAMA1 NID2 MSL2 SLC6A1 NUP50 DHX9 KCNIP1 TOP2A TUBB1 N4BP3 PTPRC SRRM2 NUP214 BRD4 APOBEC1 INA GGA2 SYF2 ST13 TUG1 CAMKV ERBIN ESRRA IGSF3 RDH16
LRRFIP1 PUM1 CREB3L2 USP9X CRYL1 XPO6 FOXI1 REPIN1 RPL4 XAF1 ATRX
